Organism: Homo sapiens
Source: Enrichr library L1000 Kinase and GPCR Perturbations
Set type: genes differentially expressed after knockdown, knockout, mutation or overexpression of the named gene
Resource: https://clue.io/

Up-regulated or higher (300):
ABCB4, ABCF2, ABHD11, ACAN, ACSBG2, ADGRE1, ADGRE3, AFF3, AIMP2, ANK2, ANO1, APC, APC2, APRT, ARHGAP10, ARHGEF15, ARL4D, ASB1, ASCL2, ASMTL-AS1, ATG7, ATP8B3, ATXN7L1, BAZ2A, BCL10,
BIN3-IT1, BMAL1, BRDT, BRWD1, BST1, C2CD3, C6orf47, C8B, CACFD1, CCDC28B, CCL17, CCNE1, CD244, CDHR2, CEP131, CEP152, CEP192, CEP83, CFAP70, CFHR4, CGGBP1, CHAT, CHRDL1, CHRNA5, CHRNB2,
CLCN5, CMKLR1, COX4I1, COX7A2, CROCC, CRYBA4, CSTF2T, CT62, CYLC2, CYP2A7P1, CYP2R1, CYTH1, DAZL, DHFR, DHRS7B, DHX16, DISC1, DKKL1, DLGAP4, DOCK5, DRICH1, DSP, DUSP11, E2F3, EED,
EEF1A1, EIF5A2, EPM2A, ERBB3, ERG28, ETV5, FAM224A, FAM32A, FASTKD2, FBXO11, FEM1B, FETUB, FGF21, GADD45G, GAPDH, GCK, GHSR, GJB5, GLP2R, GNAT3, GNL3LP1, GPR107, GPR173, GPR85, H2AC18,
H2AC4, HBEGF, HDAC6, HDLBP, HEXA-AS1, HK1, HOXD9, HP, HSPBAP1, HUS1, IDE, IFNA6, IFNAR2, IKZF1, IKZF5, INSL3, IRGC, ITIH4, JPH2, KANK3, KCMF1, KCNA2, KCNA4, KCNC2, KDM4D,
KDM6A, KIAA1549L, KLF10, KLHL20, KLK14, KMT2D, KPNA6, LARP1, LARP7, LHX5, LILRB3, LILRB4, LIPA, LMTK2, LOC100131532, LOC282997, LOC81691, LOXL2, LPAR4, LTC4S, MADCAM1, MAP3K3, MAP4K3, MAPK4, MAPK7,
MASP2, MCL1, MEOX1, MFAP3L, MFN1, MGAT5, MNT, MPL, MPP2, MRPL18, MRPS18C, MRPS22, MST1L, MYL7, NCAM1, NCBP2, NENF, NEU2, NFATC4, NKX2-5, NOL10, NR1I3, NRG2, NTM, NUDT6,
NUP42, OPRL1, OR2S2, OR7E19P, OSGIN2, OSM, OTOF, PAF1, PAK2, PAQR3, PCDHB13, PDCD1LG2, PDE6A, PDE7B, PDGFB, PGGT1B, PHF21A, PHTF2, PIK3C2G, PIK3C3, PLP1, POLR2F, POPDC2, POU3F3, PPFIA1,
PPIA, PPP1R10, PRAMEF10, PRDM16, PRKAG2, PRKCE, PSG7, PSMA6, PSMB1, PSMB7, PSPN, PTK2B, PTPRJ, PTTG1IP, PYGO1, RAB6A, RAC1, RAI1, RALGDS, RAPSN, RIMS2, RNF32, RPL23A, RPL30, RPL7,
RPS10, RPS14P3, RPS18, RPS19, RPS20, RPS23, RSPH6A, RSU1, SAP30L-AS1, SEMA3D, SERPINB4, SIAH1, SIN3B, SLC1A5, SLC24A1, SLC38A4, SLC39A8, SLC68A1, SMNDC1, SNAPC4, SND1, SNRNP200, SNRPB2, SOCS5, SOX30,
SPATA31C2, SREK1IP1, SUMO3, SYNGR4, TADA3, TAOK2, TBC1D22A, TBCD, TFDP1, TGIF2, THAP12, THAP9, THBS4, THRB, TMEM51, TOP3A, TRH, TRIM32, TRMT13, TRPC3, TRPC7, TSBP1, TTC33, TTLL5, UBE2V2,
UBE4B, UPB1, URB1, VPS26C, VPS37C, WNT16, YES1, YIPF4, YKT6, YY2, ZBED4, ZC2HC1C, ZFP37, ZNF200, ZNF385D, ZNF492, ZNF493, ZNF614, ZNF7, ZNF778, ZNF780B, ZNF84, ZNRD2, ZNRF4, ZSWIM1

Down-regulated or lower (300):
BARX2, PTPN6, PAQR4, RIC3, CFAP410, MID1, DNAJC3, FER1L4, RAB38, IGF1R, GMPR2, KCNF1, ACP2, REG1CP, RGS6, NFATC2IP, BID, DNASE2B, PRSS1, CD55, RTL8C, TLE5, TRAP1, THRA, TERF2IP,
SNX15, ADCY10, BNC2, CPLX2, CRABP2, NTN3, ATP7B, MAFF, N4BP2L1, CDC34, NDUFS7, PPARA, XPNPEP3, SLC22A7, CFLAR, PTPRA, CLDN11, CFTR, CCDC28A, SLC4A4, DGCR5, VEZT, SLC34A1, DEPDC5, ARF1,
TGFB1, KAT8, DMAC2L, TGFBI, PLA2R1, ROBO4, CEP104, DESI1, BAG6, EEF2KMT, PYCR1, GNL3L, QTMAN, PYHIN1, SLC4A2, KCNN1, GNB3, NDST4, FGF7, RHOT2, PFDN1, RARB, LLGL2, RHOQ, RIN1,
TEAD3, PAM, SLC22A13, NDUFA5, PIGL, FAM168A, PKP3, M6PR, TACC1, MMS19, SUOX, ZNF177, HYI, AGL, TP53BP2, CEP15, MMP27, MPV17, PDLIM4, UBXN4, MAP3K20, ADCY1, DOHH, SLC25A11, S1PR4,
TBX1, RAB4B, DNAJA3, INO80B, NAGLU, DUS2, FAM131B, SLC52A2, FCAR, GPR32, TRA2B, DIO3, POLA2, PCDHA5, TRMU, VAMP1, MED8, ENTREP2, UTP6, DNAI4, CIDEA, RPL3, HSD17B11, EPYC, SPPL2B,
JPH3, RNASEH2A, NME6, TINF2, LDB2, KCNC1, PCNP, DKFZP434A062, NPEPL1, SEC14L4, KLHL21, CCDC51, RASAL2, TRAPPC12, KCTD9, CRX, IDS, CCZ1, TMCC2, CD101, PHLDA2, PRSS53, WWP2, DNPEP, MAGT1,
STMN3, CSTF2, CENPT, SP100, RPS29, LIMS1, AVPR2, CHPF2, SCN2B, CYP11B2, TRAPPC9, HOXD13, SFT2D2, SLC6A7, LGALS9, DNAJC8, RGR, LAPTM4A, NDUFAF5, CYB5R3, STAG3L4, TRIM3, TMEM39A, IGFBP7, ANK1,
RPL7A, WDTC1, BCL3, AP2B1, MYH14, HDAC11, CLCN1, RTN4, EHMT2, BTBD2, SLC5A2, SEPTIN4, APH1A, IGLV6-57, SGSM3, RTCB, JMJD7, SDHAP1, SEMA3F, RPH3A, GRB7, TBX6, PRKACG, LINC00474, MYL10,
SLC2A4, RUFY3, TCL6, SLC16A3, EPB41L2, RRN3P1, GRK3, FLJ11710, LILRA2, ORAI3, IQSEC3, SHARPIN, VPS33B, SH3GLB2, SETMAR, GNAT1, EML4, CTAGE1, YJU2, ANXA11, ANGPTL8, INTS15, MTX2, LTB4R2, STXBP6,
TPMT, NKAIN1, CLIP1, CRCP, ADAP1, ZNF135, MTDH, SLC30A5, HNF1A, CDON, PLEKHM2, MAGI2, MMP25, LYZL6, NHERF2, CDK20, ZBTB7C, KRT4, DDX6, PIGZ, HCFC1R1, LSM12, SPATA2L, SCN11A, SMO,
POMGNT1, RGS5, COQ3, MINK1, HNF4G, CMTR1, TIMM8A, ITGA2B, CAMK1, PIK3R2, BTF3, MMP24, AHSP, ANGEL2, BAIAP3, HS3ST2, CHRNB3, TOP3B, RNF40, ITGB1BP1, NNAT, ERAP1, KLF17P1, INSR, ZFAND5,
GALNT1, PEG10, ARL6IP5, PART1, PNN, MAPKAPK5-AS1, MRPS11, PTPN1, MOCOS, EDN1, AFDN, LDB1, GARS1, EMSY, ATF7IP, SMARCC1, WSCD2, ZNF22, WDR33, JPT2, PIK3R5, GJC2, FAM186A, HSD17B4, CER1

Gene list: NTSR1 knockdown 96h HA1E
